Organism: Homo sapiens
Source: Enrichr library LINCS L1000 Chem Pert Consensus Sigs
Set type: genes differentially expressed after treatment with a drug or compound
Resource: https://maayanlab.cloud/sigcom-lincs/#/Download

Up-regulated or higher (247):
MSMB ETF1 CSTB COPS7A DEFA4 NDN DENND2D YME1L1 FGB KRT6A HPGD BAZ1A FOXC1 S100A9 NUSAP1 GOLT1B ENC1 ID4 CXADR KDSR HSD11B1 DSG1 S100A12 MPO ANXA5
IFI16 WDR43 ERAP1 CD59 SST UBE2G2 ANG SERPINB5 FXYD2 PDZK1IP1 GLTP AKR1B10 FABP7 FHL1 KLK8 HNRNPAB KRT5 HOPX PALMD AHNAK2 NSG1 GRB14 GPX1 RBM34 FABP4
PPP1R1A LY6D SH3BGRL CYP4B1 HMGB1 SOSTDC1 CRABP2 PMEPA1 ME2 TXNL4A ADIPOQ DSC3 KRT14 AQP3 CPE USP7 SH3BGRL3 RBBP4 GAL TSPYL5 PLN LOX PHF11 FASTKD5 CYP1B1
PLBD1 GJA1 BEX1 FTO DIMT1 IER3IP1 DAPK1 IFNGR1 SLPI SP110 YWHAB KRT13 C3 LPL ACTN1 SPRR1A CAMP TRAM1 ITGA6 CNN3 GUCY1A1 STEAP1 HLF DNAJA2 RER1
TOX3 CAST CCNA2 UBL5 CD99 SERPINB3 FERMT2 RETREG1 RPS4Y1 ISG20 SLC27A2 NME4 FGFR3 PI3 GPM6B KRT6B TM4SF1 SPRR3 CHI3L1 RFC5 KLK7 DDX21 NPIPB3 NOP16 MMP7
ACTR2 ELK3 CD320 KLF6 HEATR1 ABLIM1 DCTPP1 ENO2 CDCA4 ALDH3A2 LTF KRT1 ASAP1 ALOX5AP MCAM CRNN SRC PPL TMEM47 PCK1 SMC1A CRYAB FGG PLIN1 SDC2
SLC43A3 EIF5A SLC19A1 YIPF5 SORBS1 TACSTD2 TFPI FKBP5 TUBB2A NFIB ADGRG6 PUF60 ITM2C SPARC RDX S100A2 IRF7 SPART KRT15 HNRNPA0 IFI44L DEFB1 RBMS1 EHF SHMT1
ANXA1 UGT2B28 CYB5A CA2 PEBP1 CSTA MAFB KRT17 RBP4 EMP1 ZNF207 SOD2 LYPD3 SPRR1B S100A7 TGFBR3 NPY1R PDZK1 TRIM29 PDE4B NRN1 RIPK4 CALD1 ASCL1 BBOX1
PCOLCE2 KRT16 BTG3 ADA FCER1A TMEM45A LTB PKP1 CDC42 AZGP1 FN1 CEACAM1 JAG1 MREG AP1S2 EMX2 IL1RN OAS3 KRT10 CYBB G3BP1 PTX3 KRT2 TYRP1 MX1
IVL CLCA4 SIRPA PSCA S100A8 QPCT GPX3 CLC SPINK5 CHI3L2 XRCC5 AKIRIN1 KLHL21 FABP5 ADH1B MSN CXCL14 CST6 SLC35F2 ECHDC3 DHCR24 MT1M

Down-regulated or lower (243):
ABAT, ABCC10, ABHD11, ABHD4, ABL1, ACTB, ADAM9, ADCY1, ADD3, ADGRE1, ADGRF5, AK1, ALAS2, AMIGO2, ANKRD27, ANKS1A, APOBEC3B, APOBEC3G, AREG, ARL4A, ASL, ASNS, ATP2A3, ATP8A1, AVL9,
BAZ2B, BCL2L1, BIK, C2CD2, C2CD5, CBS, CCNG2, CD22, CD55, CD8A, CDC20, CDC42BPB, CDK5RAP3, CDKN1A, CDKN1C, CDKN2A, CEMIP, CFTR, CHAC1, CHIC2, CHN2, CHRNA1, CHST12, CHST2, CITED2,
CKM, CLDN4, CLIP2, CNOT4, CNPY3, COL14A1, CRAT, CRISPLD2, CST1, CXCL12, DACT1, DDIT3, DDIT4, DEPTOR, DKK1, DLK1, DNAJB1, DNAJC12, DNMBP, DOCK9, DST, DUSP5, EIF2D, ENTPD1, EPHA3,
EPHB2, EPHX1, EPS8, EXT1, FAM3C, FBXO21, FEZ1, FILIP1L, G6PD, GAK, GALC, GALNT10, GALNT7, GATA6, GOLGA8A, GOLGA8H, GSE1, HBZ, HIRA, HLA-DQA1, HMG20B, HMGB2, HMOX1, HOMER3, HPCAL1,
HSPA1A, HSPA6, IER5, IFRD2, IGFBP4, IGFBP5, IL2RG, INHBE, ITPR3, JARID2, JCHAIN, KCNQ1, KIF14, KLF11, KLHL41, KRT18, LEF1, LGALS3, LRRC17, LSM5, MAP2K2, MAPK13, MAPKBP1, MB, MCOLN1,
MET, MGP, MICAL3, MINK1, MKNK1, MKRN1, MMP19, MPPED2, MVB12B, MVP, MXI1, MYOF, NAV3, NEFH, NES, NEUROD1, NID2, NLGN4X, NMU, NOAZFP, NR4A2, NRCAM, ODC1, OLFML2A, OSR2,
PAN2, PAX5, PBX3, PDE8A, PDGFD, PDGFRA, PEG10, PENK, PFKM, PFN2, PHLDA1, PIP5K1B, PLCB4, PLK2, PLXNA1, PLXNA2, PLXNB2, PLXNC1, PPDPF, PPP1R15A, PRPF4, PTCH1, PTGIS, QPRT, RAB29,
RAD23B, RELB, RHOB, RNF43, ROBO1, ROCK2, RTN2, RUBCNL, SCG5, SEMA3C, SERPINE2, SFRP4, SGCE, SH3YL1, SLC12A2, SLC25A13, SLC2A10, SLC2A4RG, SLC35D2, SLC7A8, SMARCB1, SOBP, SORL1, SOX13, SPATA20,
SPATS2L, ST3GAL5, STAP1, STAR, STK10, SUPV3L1, TBC1D12, TBL1X, TCTA, TFF3, TG, THBS2, TIMM9, TM9SF3, TMEM176A, TMEM176B, TMEM94, TMT1A, TNFRSF10B, TNFSF4, TNNC2, TNNT1, TPBG, TRIB3, TSPAN7,
TTN, TUG1, TXNIP, UBE2S, UCP2, UGDH, VCAM1, VEGFA, VEGFC, VPS13B, XPNPEP1, XYLT1, ZBTB18, ZFP36, ZFPM2, ZIC1, ZNF580, ZZEF1

Gene list: VU-0400195-3
